# CPC001 PC3 24H-ic 261-10.0

Organism: Homo sapiens
Source: Enrichr library LINCS L1000 Chem Pert
Set type: genes differentially expressed after treatment with a drug or compound
Resource: https://clue.io/

Up-regulated or higher (47):
- ACAA2 (acetyl-CoA acyltransferase 2)
- ANG (angiogenin)
- ANXA11 (annexin A11)
- APAF1 (apoptotic peptidase activating factor 1)
- APOE (apolipoprotein E)
- ASB9 (ankyrin repeat and SOCS box containing 9)
- ASCL1 (achaete-scute family bHLH transcription factor 1)
- ATXN10 (ataxin 10)
- C1QB (complement C1q B chain)
- C3orf18 (chromosome 3 open reading frame 18)
- CACNA2D2 (calcium voltage-gated channel auxiliary subunit alpha2delta 2)
- CAPN1 (calpain 1)
- CARS2 (cysteinyl-tRNA synthetase 2, mitochondrial)
- CEP104 (centrosomal protein 104)
- CHRNA4 (cholinergic receptor nicotinic alpha 4 subunit)
- CTBP2 (C-terminal binding protein 2)
- DGCR11 (DiGeorge syndrome critical region gene 11)
- DTL (denticleless E3 ubiquitin protein ligase adapter)
- DTNB (dystrobrevin beta)
- EMC7 (ER membrane protein complex subunit 7)
- EPHX2 (epoxide hydrolase 2)
- GPR153 (G protein-coupled receptor 153)
- H4C11 (H4 clustered histone 11)
- HNRNPH2 (heterogeneous nuclear ribonucleoprotein H2)
- HOMER2 (homer scaffold protein 2)
- HROB (homologous recombination factor with OB-fold)
- IDS (iduronate 2-sulfatase)
- IDUA (alpha-L-iduronidase)
- IMPG1 (interphotoreceptor matrix proteoglycan 1)
- INTS9 (integrator complex subunit 9)
- MAPKBP1 (mitogen-activated protein kinase binding protein 1)
- MAU2 (MAU2 sister chromatid cohesion factor)
- NEMP1 (nuclear envelope integral membrane protein 1)
- NPEPL1 (aminopeptidase like 1)
- OXCT1 (3-oxoacid CoA-transferase 1)
- PHKB (phosphorylase kinase regulatory subunit beta)
- PPP1R14B (protein phosphatase 1 regulatory inhibitor subunit 14B)
- RPA1 (replication protein A1)
- RPN1 (ribophorin I)
- SGF29 (SAGA complex associated factor 29)
- SMNDC1 (survival motor neuron domain containing 1)
- TAFAZZIN (tafazzin, phospholipid-lysophospholipid transacylase)
- UBQLN2 (ubiquilin 2)
- UGCG (UDP-glucose ceramide glucosyltransferase)
- WSB2 (WD repeat and SOCS box containing 2)
- ZNF821 (zinc finger protein 821)
- ZNF83 (zinc finger protein 83)

Down-regulated or lower (74):
LSR, DEPDC1, EPM2AIP1, NRP1, CRB1, CARD10, HFE, CDKN1A, RPAP1, DCP1A, DUSP3, NRAS, CHRNA4, RUVBL1, GADD45A, EPN1, ACOX1, BNC2, KDELR2, ANKRD12, OPLAH, DNASE2, REEP5, RECK, BBIP1,
EDA, CES3, NRSN2, B3GALT1, AGPAT1, CCDC33, HTT, IGFBP2, INHBE, PREPL, EPB41L1, PDIA6, CALR, ALDH9A1, ASS1, FOLH1, AMD1, ESR1, CHN2, MAPKAPK2, FZD1, SNX6, IGFBP1, ANO10, NOC2L,
IGFALS, CDT1, METTL4, TRAM2, DDX3X, BCL2L10, CLN3, AURKA, CCDC92, EP300, CR1, CDK4, SYPL1, CLTC, DCUN1D4, COMT, ACTB, ABCD1, CCDC40, CDK16, BLK, CD81, MYL9, RRN3
